# CYTH2

Organism: Homo sapiens
Source: Harmonizome dataset CM4AI KOLF21J CRISPRi Gene Perturbation Atlas
Set type: gene perturbation
Association: gene-gene perturbation associations by differential expression of gene A following perturbation of gene B
Measurement: gene expression by RNA-seq

cytohesin 2. The protein encoded by this gene is a member of the PSCD family. Members of this family have identical structural organization that consists of an N-terminal coiled-coil motif, a central Sec7 domain, and a C-terminal pleckstrin homology (PH) domain. The coiled-coil motif is involved in homodimerization, the Sec7 domain contains guanine-nucleotide exchange protein (GEP) activity, and the PH domain interacts with phospholipids and is responsible for association of PSCDs with membranes. Members of this family appear to mediate the regulation of protein sorting and membrane trafficking. The encoded protein exhibits GEP activity in vitro with ARF1, ARF3, and ARF6 and is 83% homologous to CYTH1. Two transcript variants encoding different isoforms have been found for this gene. [provided by RefSeq, Aug 2008] (NCBI Entrez Gene Database, 9266)

Increased expression (232):
ZP2, ALPG, SIGLEC15, ZNF726, ZC3H12D, CER1, RIMBP2, TBC1D3L, NPIPA7, DRD2, XKR3, GPBAR1, GJA4, CNTN3, HBA2, SUN3, TBPL2, NEU4, GPR149, ITGA8, MEIOSIN, CXCL16, STK31, CARD18, CRX,
SLC5A7, TEX13B, NYAP1, LURAP1L, PNOC, INHBB, FGF21, ZNF284, PDILT, CROCC, CFHR5, CFHR4, GJA5, OSTN, ZSCAN25, TMPRSS11F, LAPTM5, KCNE2, TPMT, SLC5A11, UCP1, REN, PAX2, PAX3, UCN3,
RSPO3, TNIP3, PDZD9, RRAD, TM4SF20, CTR9, TMEM71, TXNDC2, AKR1C2, ZNF556, GLUD2, NDST4, ABCG5, GIMAP4, LOC124905976, DNAAF8, CCN5, VSIR, UTP25, HPF1, GIPC3, MCHR1, ROPN1B, PNLIPRP2, TRPC7,
DUSP29, CIBAR2, SERTM2, SPMAP1, CIMAP2, SPATA31H1, ETDC, TBC1D3I, EXOC1L, OOSP4B, CFAP97D2, MDFIC2, H3C14, MGAT4D, STX11, C1QTNF8, NHLRC4, OVOL3, ARHGAP1, TNFRSF19, IRF5, TLE6, PRB4, IL1RAPL2, HDX,
C7orf57, IL1R1, HAL, FMO1, LMNTD1, TMPRSS6, ASB4, LY6K, ABCA9, CCDC40, IL16, ACE2, ASIC3, SNRPC, ENDOU, KLF2, CAMK2B, WFDC1, SPO11, NPFFR1, SLC6A13, SH2D4B, CLEC4D, C2CD4A, NUPR1,
WNT7A, TPSG1, CYP2C18, CCL24, KCNK9, SLA2, AKR1B15, RSAD2, MR1, CNTF, OR56A4, CEBPE, TCEANC, HSD17B13, AGXT2, LYL1, MS4A1, QRFP, NYX, POU4F1, CPLX2, IL27, LMX1B, CNGB1, NPY2R,
TTC24, LY6G6C, GSDMA, FAT2, CTRB1, SH3GLB1, LRRK2, EGR3, HERC3, TPPP3, DMRT3, GSTA1, SYNGR4, NT5C1A, GPR61, PGR, CFH, GNRHR, SMCO3, SCIN, PODN, RBP4, RBP3, ADAMTS16, ISLR2,
NRGN, CACNG3, NLRP6, DDX53, TECTA, TLDC2, LRRC61, YIF1B, CORO6, MYO1A, CLEC14A, AIPL1, ACY3, THEMIS, STEAP4, FAM9C, ANGPTL6, PSMA8, ZMYND10, NPAS4, ESAM, JPH3, EPX, CYP19A1, MC5R,
CALML6, PRSS54, ELANE, NEK6, TUBAL3, EPN2, CYP2C19, MORC1, SLITRK1, NKD1, RNF166, IQCE, EIF2B1, STAC2, WDR41, POU5F1B, PRXL2C, FKRP, CDA, CTDSPL2, LMAN2L, MNS1, POGZ, FBXO2, ITGAE,
RNF185, ANO7, NBR1, TUSC3, ANKRD36C, UNC79, TSPAN2

Decreased expression (100):
- INSYN1 (inhibitory synaptic factor 1)
- VDR (vitamin D receptor)
- HYAL1 (hyaluronidase 1)
- CNOT4 (CCR4-NOT transcription complex subunit 4)
- NRIP2 (nuclear receptor interacting protein 2)
- OTUD3 (OTU deubiquitinase 3)
- SCUBE3 (signal peptide, CUB domain and EGF like domain containing 3)
- C2orf72 (chromosome 2 open reading frame 72)
- GARIN2 (golgi associated RAB2 interactor family member 2)
- PILRB (paired immunoglobin like type 2 receptor beta)
- LONRF2 (LON peptidase N-terminal domain and ring finger 2)
- GPA33 (glycoprotein A33)
- PSD3 (pleckstrin and Sec7 domain containing 3)
- LNX2 (ligand of numb-protein X 2)
- NUP50 (nucleoporin 50)
- EXO5 (exonuclease 5)
- WDR83 (WD repeat domain 83)
- GJB3 (gap junction protein beta 3)
- BMP8B (bone morphogenetic protein 8b)
- SLC23A3 (solute carrier family 23 member 3)
- RNF39 (ring finger protein 39)
- XTBD1 (XRN2 binding domain containing 1)
- TRIM72 (tripartite motif containing 72)
- PFDN5 (prefoldin subunit 5)
- ZBTB38 (zinc finger and BTB domain containing 38)
- B3GNT4 (UDP-GlcNAc:betaGal beta-1,3-N-acetylglucosaminyltransferase 4)
- POLA2 (DNA polymerase alpha 2, accessory subunit)
- MED20 (mediator complex subunit 20)
- FGF22 (fibroblast growth factor 22)
- CPLANE2 (ciliogenesis and planar polarity effector complex subunit 2)
- CBLIF (cobalamin binding intrinsic factor)
- NEMP2 (nuclear envelope integral membrane protein 2)
- VN1R1 (vomeronasal 1 receptor 1)
- PKD2L1 (polycystin 2 like 1, transient receptor potential cation channel)
- HNRNPDL (heterogeneous nuclear ribonucleoprotein D like)
- MSANTD7 (Myb/SANT DNA binding domain containing 7)
- LAMTOR4 (late endosomal/lysosomal adaptor, MAPK and MTOR activator 4)
- SMIM10L2A (small integral membrane protein 10 like 2A)
- GSTCD (glutathione S-transferase C-terminal domain containing)
- MSX1 (msh homeobox 1)
- MAG (myelin associated glycoprotein)
- LRFN3 (leucine rich repeat and fibronectin type III domain containing 3)
- SWT1 (SWT1 RNA endoribonuclease homolog)
- HMGCLL1 (3-hydroxy-3-methylglutaryl-CoA lyase like 1)
- SDHAF3 (succinate dehydrogenase complex assembly factor 3)
- ARAP2 (ArfGAP with RhoGAP domain, ankyrin repeat and PH domain 2)
- H2BW2 (H2B.W histone 2)
- IGFBP7 (insulin like growth factor binding protein 7)
- NCR3LG1 (natural killer cell cytotoxicity receptor 3 ligand 1)
- GGPS1 (geranylgeranyl diphosphate synthase 1)
- VILL (villin like)
- RFX7 (regulatory factor X7)
- AMMECR1L (AMMECR1 like)
- KLHL5 (kelch like family member 5)
- NRK (Nik related kinase)
- ZNF629 (zinc finger protein 629)
- ADAM7 (ADAM metallopeptidase domain 7)
- P2RX3 (purinergic receptor P2X 3)
- PCDHA11 (protocadherin alpha 11)
- FBXL22 (F-box and leucine rich repeat protein 22)
- MXRA7 (matrix remodeling associated 7)
- ATP10B (ATPase phospholipid transporting 10B (putative))
- AOAH (acyloxyacyl hydrolase)
- ZNF658 (zinc finger protein 658)
- RIN1 (Ras and Rab interactor 1)
- SULT2B1 (sulfotransferase family 2B member 1)
- ALG9 (ALG9 alpha-1,2-mannosyltransferase)
- SCLY (selenocysteine lyase)
- SYTL5 (synaptotagmin like 5)
- KIF1A (kinesin family member 1A)
- BIN2 (bridging integrator 2)
- OR2H2 (olfactory receptor family 2 subfamily H member 2)
- A1CF (APOBEC1 complementation factor)
- PSD4 (pleckstrin and Sec7 domain containing 4)
- ATOX1 (antioxidant 1 copper chaperone)
- ALDH1A1 (aldehyde dehydrogenase 1 family member A1)
- DHX32 (DEAH-box helicase 32 (putative))
- PPP1R12C (protein phosphatase 1 regulatory subunit 12C)
- NSMCE2 (NSE2 SUMO ligase component of SMC5/6 complex)
- SLCO2A1 (solute carrier organic anion transporter family member 2A1)
- SLC25A17 (solute carrier family 25 member 17)
- ITGA9 (integrin subunit alpha 9)
- GANC (glucosidase alpha, neutral C)
- SENP5 (SUMO specific peptidase 5)
- MAPKAP1 (MAPK associated protein 1)
- SUSD2 (sushi domain containing 2)
- GDF5 (growth differentiation factor 5)
- MECP2 (methyl-CpG binding protein 2)
- ECD (ecdysoneless cell cycle regulator)
- OR56A1 (olfactory receptor family 56 subfamily A member 1)
- KIAA2012 (KIAA2012)
- AP1S3 (adaptor related protein complex 1 subunit sigma 3)
- ZNF66 (zinc finger protein 66)
- HLA-B (major histocompatibility complex, class I, B)
- DYNC1LI1 (dynein cytoplasmic 1 light intermediate chain 1)
- ABCE1 (ATP binding cassette subfamily E member 1)
- AAGAB (alpha and gamma adaptin binding protein)
- FOXO6 (forkhead box O6)
- STK32A (serine/threonine kinase 32A)
- LRP10 (LDL receptor related protein 10)
